Set: CCNB1IP1
Species: Homo sapiens
Database: Harmonizome dataset CM4AI KOLF21J CRISPRi Gene Perturbation Atlas
Description: cyclin B1 interacting protein 1, E3 ubiquitin protein ligase. HEI10 is a member of the E3 ubiquitin ligase family and functions in progression of the cell cycle through G(2)/M.[supplied by OMIM, Apr 2004] (NCBI Entrez Gene Database, 57820)
Set type: gene perturbation
Association: gene-gene perturbation associations by differential expression of gene A following perturbation of gene B
Measurement: gene expression by RNA-seq

Increased expression (210):
CARD14, SLC9C2, BIRC3, CXCL1, TMEM217, SMIM5, KCNE1, MLNR, COL15A1, TAL2, GPR26, HBA1, WDR87, ZNF492, GPR55, IL22RA1, NXPH4, DCAF4L1, MYBPC1, OR2AG2, NPIPA2, SPINK13, CD33, NPC1L1, IRX5,
NLRP9, GPR179, AHSG, KRTAP8-1, ADAM29, SOST, CCDC87, NR4A3, HYPK, OXT, ACOT12, SPATA25, MYO1A, CYP27B1, HES2, FAM9C, TGM3, NECAB2, SPMAP1, PCDHGA9, SMLR1, PROX2, OR1C1, RAB36, SPATA22,
TBX10, ZNF705D, SELE, LBHD2, ATOSB, EPCIP, LY6L, CFAP299, CCDC197, CFAP107, PPDPFL, SOFU1, JAML, SDR16C5, ABCB11, FCER2, ITK, PTPRH, PTPRQ, COX7A1, FPR2, PDILT, CFHR3, IDO2, ZNF775,
PRR18, COX8C, HAL, ARMC12, GTSF1, GSC, CCR4, EXOC3L1, SPDYC, CD5, C2orf66, CERS3, CATIP, OR56A4, SIRPG, SLC13A2, BRDT, NPPA, RPA4, SPATA9, TTBK1, FGR, TBPL2, TRHR, CER1,
HRCT1, PCDH19, BPIFB1, CALHM2, COX6A2, CPSF4L, EMP1, KCNS1, KLF1, PCDHGA2, LMOD3, GSTT2B, TNR, HCRT, HSD17B13, NT5DC4, PRSS50, PRSS53, RERGL, MOBP, NAT16, CNR2, ZBED6, TSKS, PRDM16,
CLEC18A, BIN2, LY6G5C, ZNF835, TMPRSS12, IFNK, ADRA1B, PATE1, POTEI, NTN5, CTSS, PRTN3, BATF2, C5AR2, CARD6, ABCA10, MAEL, EPX, RGS4, CARNS1, SLITRK1, ACTR3C, INPP4B, SAFB2, LMNTD1,
MCUB, EFR3B, CLTCL1, TSPAN7, SEC22A, TIMM23B, ANGPT1, ZNG1F, FIP1L1, PSEN2, EDARADD, ZNF222, CRYBA1, CXXC1, ZNF814, PCIF1, FYB2, ZNF771, SHBG, IRF7, MYO18B, FBXL2, SHF, ABCD3, CCND2,
H2BC4, PRKAR2B, NPHS1, NUDT18, CDKN1A, ZNF236, TCF7, KPNA6, GLG1, CHCHD6, GALNTL6, ASIC1, KCNC4, RBM41, TENT5A, CCDC71, PLBD2, COL13A1, GABPB2, ADAMTS7, PDLIM5, PGBD1, RAB22A, RBM26, DFFB,
EIF2B2, GARNL3, ALDH3A2, SYT7, TMEM38B, ZNF430, RPRML, ARK2N, HS6ST2, ENAH

Decreased expression (106):
- THBD (thrombomodulin)
- IL11 (interleukin 11)
- TRAPPC14 (trafficking protein particle complex subunit 14)
- ANGPTL4 (angiopoietin like 4)
- PNMA6A (PNMA family member 6A)
- SCUBE3 (signal peptide, CUB domain and EGF like domain containing 3)
- TMT1B (thiol methyltransferase 1B)
- DNAAF3 (dynein axonemal assembly factor 3)
- KCTD19 (potassium channel tetramerization domain containing 19)
- GABRE (gamma-aminobutyric acid type A receptor subunit epsilon)
- NUDT14 (nudix hydrolase 14)
- OSCP1 (organic solute carrier partner 1)
- ABCA13 (ATP binding cassette subfamily A member 13)
- ACTG2 (actin gamma 2, smooth muscle)
- SIK1 (salt inducible kinase 1)
- DUSP26 (dual specificity phosphatase 26)
- PAX3 (paired box 3)
- FAM86B2 (family with sequence similarity 86 member B2)
- FABP12 (fatty acid binding protein 12)
- FOXJ1 (forkhead box J1)
- CRYGB (crystallin gamma B)
- CSNK2A3 (casein kinase 2 alpha 3)
- LRRC10B (leucine rich repeat containing 10B)
- GSG1 (germ cell associated 1)
- POSTN (periostin)
- GALNT9 (polypeptide N-acetylgalactosaminyltransferase 9)
- TMSB15C (thymosin beta 15C)
- IZUMO1 (izumo sperm-oocyte fusion 1)
- GOLGA6B (golgin A6 family member B)
- SEZ6L (seizure related 6 homolog like)
- KLK7 (kallikrein related peptidase 7)
- LY96 (lymphocyte antigen 96)
- CDH17 (cadherin 17)
- OR4D1 (olfactory receptor family 4 subfamily D member 1)
- LYPD5 (LY6/PLAUR domain containing 5)
- TCAP (titin-cap)
- RAB27B (RAB27B, member RAS oncogene family)
- CCNA1 (cyclin A1)
- KLF4 (KLF transcription factor 4)
- TNS1-AS1 (TNS1 antisense RNA 1)
- ULBP3 (UL16 binding protein 3)
- TCEA3 (transcription elongation factor A3)
- PGLYRP1 (peptidoglycan recognition protein 1)
- XKRX (XK related X-linked)
- ACSM1 (acyl-CoA synthetase medium chain family member 1)
- GRK7 (G protein-coupled receptor kinase 7)
- TIGD3 (tigger transposable element derived 3)
- EIF4H (eukaryotic translation initiation factor 4H)
- VENTX (VENT homeobox)
- LAT2 (linker for activation of T cells family member 2)
- ZFP69 (ZFP69 zinc finger protein)
- ZBTB49 (zinc finger and BTB domain containing 49)
- POPDC3 (popeye domain cAMP effector 3)
- SRGAP2 (SLIT-ROBO Rho GTPase activating protein 2)
- ATP5F1E (ATP synthase F1 subunit epsilon)
- TIMM23 (translocase of inner mitochondrial membrane 23)
- UQCC6 (ubiquinol-cytochrome c reductase complex assembly factor 6)
- ZIK1 (zinc finger protein interacting with K protein 1)
- PYCARD (PYD and CARD domain containing)
- TRAPPC13 (trafficking protein particle complex subunit 13)
- EFNB1 (ephrin B1)
- PMEL (premelanosome protein)
- IL34 (interleukin 34)
- GUCY1B1 (guanylate cyclase 1 soluble subunit beta 1)
- GGH (gamma-glutamyl hydrolase)
- HAVCR2 (hepatitis A virus cellular receptor 2)
- TRPC3 (transient receptor potential cation channel subfamily C member 3)
- INTU (inturned planar cell polarity protein)
- CCNB1IP1 (cyclin B1 interacting protein 1)
- SAYSD1 (SAYSVFN motif domain containing 1)
- ATP5F1A (ATP synthase F1 subunit alpha)
- ZNF597 (zinc finger protein 597)
- IFFO1 (intermediate filament family orphan 1)
- RBBP5 (RB binding protein 5, histone lysine methyltransferase complex subunit)
- MCM8 (minichromosome maintenance 8 homologous recombination repair factor)
- CS (citrate synthase)
- NDUFS7 (NADH:ubiquinone oxidoreductase core subunit S7)
- FBXO2 (F-box protein 2)
- SPINT2 (serine peptidase inhibitor, Kunitz type 2)
- COQ10A (coenzyme Q10A)
- TM2D3 (TM2 domain containing 3)
- RAD51AP2 (RAD51 associated protein 2)
- ATAD3C (ATPase family AAA domain containing 3C)
- NPSR1 (neuropeptide S receptor 1)
- FBXL4 (F-box and leucine rich repeat protein 4)
- AKIRIN1 (akirin 1)
- TXN (thioredoxin)
- PABPC5 (poly(A) binding protein cytoplasmic 5)
- FAM162A (family with sequence similarity 162 member A)
- CBR1 (carbonyl reductase 1)
- MANBAL (mannosidase beta like)
- CUL4B (cullin 4B)
- ASPM (assembly factor for spindle microtubules)
- ZNF500 (zinc finger protein 500)
- IGLON5 (IgLON family member 5)
- BIRC5 (baculoviral IAP repeat containing 5)
- RABGGTA (Rab geranylgeranyltransferase subunit alpha)
- SLC14A1 (solute carrier family 14 member 1 (Kidd blood group))
- BCO2 (beta-carotene oxygenase 2)
- FSCN3 (fascin actin-bundling protein 3)
- ETHE1 (ETHE1 persulfide dioxygenase)
- RBM7 (RNA binding motif protein 7)
- IAH1 (isoamyl acetate hydrolyzing esterase 1 (putative))
- UAP1 (UDP-N-acetylglucosamine pyrophosphorylase 1)
- TMOD2 (tropomodulin 2)
- TFR2 (transferrin receptor 2)
